Organism: Homo sapiens
Source: Enrichr library FANTOM6 lncRNA KD DEGs
Set type: genes differentially expressed after knockdown, knockout, mutation or overexpression of the named gene
Resource: https://fantom.gsc.riken.jp/6/

Down-regulated or lower (22):
AMZ2, AMZ2P1, ASAP1, CASK, CDC42BPB, FMNL3, ITGA2, KIF3B, MINDY2, MKX, MTCL2, MYO1D, NIBAN1, OSBPL11, PCNX1, RASGRF2, SIL1, SMTN, SOCS2, SORT1, TMCO4, TSPAN5

Gene list: AMZ2P1-ASO_G0214174_02-DEGs
